Organism: Rattus norvegicus
Source: Enrichr library DrugMatrix
Set type: genes differentially expressed in rat or human cells and tissues after a compound
Resource: https://ntp.niehs.nih.gov/drugmatrix/

Up-regulated or higher (262):
Htra1, Rbp1, Fads2, Usp18, Bola1, Tnfrsf9, Hadh, Mpc1, Apcs, A2m, Cyp2a2, Atp5pb, Enpp2, Itpa, Rarres2, Cisd1, Acsl4, Zfp260, Tmem256, Depp1, Mrpl17, Psme1, Isca2, Sephs2, Actl6a,
Herpud1, Apoa1, Mat2b, Echdc2, Yipf1, Yipf5, Eif2s1, Fabp7, CES5, Use1, Scp2, Smim14, Cstb, Gc, Sar1b, Cog2, Gbe1, Cpb2, Ndufa10l1, Rraga, Nfe2l2, Hprt1, Comt, Selenop, Slc25a20,
Orm1, Cox19, Cyp2c22, C9, Polr2g, Pbld1, Pex39, Mrpl15, LOC679725, Cul3, Ldha, Clp1, Cops4, Dram2, Sephs1, Nipsnap1, Lmbrd1, Pkp2, Bsg, Ttc19, Cyp2c11, Txn1, Adora3, Ube2b, Tmem39a,
Cdo1, LOC120101643, Clk4, Serp1, Hsd3b7, Dnajc15, C18h18orf32, Neurl2, Adi1, Atp5mc3, Arg1, Dpyd, Ttn, Mrpl28, Mogs, Cops9, Tbce, Rps19, Rpl10, Psmb10, Myo1b, Sparcl1, Lrp11, Col4a1, Serpina3c,
Dlc1, Rps15, Prph, Sf3b2, Kat2b, Uxt, Wdr12, Tbca, Txnip, Apoa2, Hao2, Cbfb, Acad8, Polg2, Mrpl9, Psma6, Acaa1b, Atp6v1h, Spcs3, Fgf9, Cpt1a, Npc2, Prdx1, HSD3B, Ppp1cb,
Pnrc2, Ccl6, Copa, Dnajb9, Etf1, Vps29, Marchf6, Nnt, Serpina10, Selenow, G0s2, Phpt1, Acadm, Grpel1, Pon1, Pnp, Fcna, Acadl, Ppa1, Akr1d1, Vdac2, Pfkfb1, Cp, Ctla2a, Ppif,
Ctbs, Gnmt, Kmo, Zdhhc16, Coa4, Tspan12, Hrg, Srsf11, Fmc1, Cxhxorf38, Cpq, Tmem126a, Mbl1, Sc5d, Cyp51, Yrdc, Cela1, Nr1h4, Phb2, Mrps33, Slc19a2, Mcee, Slc37a4, C13h1orf115, Abcb6,
Prkd3, Vtn, Tmed7, Ndufb8, Nptxr, Rnls, Hsd17b6, Shmt2, Rheb, Eif5, Emc2, Bzw1, Cmc1, Jade1, Mst1, Ube2l6, Babam2, Pfdn1, Dmac1, Serpina3n, Timm13, Snx5, Uso1, Fbxw5, Fads1,
Acadvl, Emc3, Ndufb11, Unc50, Cdc50a, Hsd17b2, Cmpk1, Rps6, Psmb7, Nufip1, Cept1, Map2k5, Usp3, Upb1, C4bpa, Tmem50a, Rpl12, Kynu, Srd5a1, Cd302, Atp6v1c1, Mtarc1, Naxd, Mgat4b, Fam98a,
Fahd1, Bri3, Tmpo, Serpind1, Apoc1, Plrg1, Slc2a2, Pitpnb, Pecr, Klkb1, Ammecr1l, Psmd9, Pyroxd2, Ythdf1, Cks1b, Cnppd1, Cox14, Afg3l2, Ndufa5, Npm1, Hacl1, Golga7, Kgd4, Timm8a1, Ung,
Sdhb, Dhtkd1, Tram1, Hspa8, Sds, Spp2, Mrpl16, Mtch2, Tyrobp, Rab11a, Agxt2, Aldh3a2

Down-regulated or lower (338):
Acta2, Aox1, Sert1, Nipsnap3a, Tmem176a, Pgap6, Ftcd, Snrnp25, Tsc22d1, Csad, Asic3, Gstm1, Gsta3, Slc27a2, Ppp1r3c, Rack1, Gnpnat1, Psmd6, Proc, Rpl29, Prlr, Dnajc9, Itm2c, Gstt3, Psma4, Lcat,
Ninj1, Rbbp7, Crem, Abcb11, Slco2b1, Btg2, Nme2, Rnase4, Sod2, Hsd17b10, Ces1c, Eci3, Cbs, Ndufs7, Mrps35, Ndufv2, Acp2, Fgb, Cyp4f6, Alad, Copz1, Pdia3, Ibsp, Rps3a, Atp5mc1,
Mrps5, Sult1a1, Smad5, Cideb, Pon2, Ltap1, Ndufb7, Atp5f1d, Akr1a1, LOC100125365, Mrpl41, Rida, Lyz2, Mgat3, Etfb, Hnrnpk, Anapc5, G6pc1, Gjb1, Adtrp, Mrpl27, Hpn, Vmp1, Calm3, Secisbp2l,
Ndufb5, Mpnd, Xpo7, Slc10a1, Tgm2, Sec23b, Tuba1b, Arhgef19, Pacc1, Slc25a25, Cfi, Rad23b, Myh9, Phlda3, Idi1, Kcna2, Tmem150a, Rpl39, Lamp2, Serpini2, Dhrs3, Osgin1, Cox7b, Nit2, Nomo1,
Csrp1, Cyp3a23-3a1, Reep6, Fbxo9, Cyp2e1, Hspe1, Pnrc1, Sod1, Tpsb2, Ctsf, Ier2, Cd14, Carhsp1, Hmgb2, Vps51, Cnot10, Tmem205, Apoa5, RGD1565157, Plpp3, Atf3, Gamt, Selenbp1, Pxmp2, Fmo5,
Apoe, Clu, Dnajc3, Tmem53, Ca3, Dstn, RGD1309362, Bpgm, Prg2, Fam120a, Npepl1, Lman1, Rbis, Rps17, Pabir1, Hmgn1, Ndufb10, Vegfa, Flna, Slc22a18, Pcbp1, Mif, Nsdhl, Lamtor2, Os9,
Agpat2, Hhex, Cisd3, Fetub, Nr1h3, Rps8, Akr1c14, Ebp, Btf3, Rfc1, P4hb, Gclm, As3mt, Bckdhb, Wsb2, Dpp4, Pts, Nudt4, Osbpl9, Rexo2, Mvk, Glyatl2, Aadat, Gda, Gclc,
Ttc1, Asgr2, Lrpprc, Stard10, Pgam1, Fah, Atp5mc2, Asgr1, Pgrmc2, Tst, Rrp7a, Cyp7a1, Auh, Dpys, Ak3, Skic8, Cpa1, Prodh2, Tfrc, Uqcrh, Psmc2, Slc38a2, Pgap2, Kdelr1, Abi1,
Trim28, Cyp1a2, Cdh17, Cdh1, Hmga2, Pgk1, S100a9, Mdh2, Acox1, Plbd2, Cxcl12, Septin9, Ubl3, Slc22a1, Katnbl1, Creg1, Ephx2, Gsta2, Sdhd, Ang, Adh1c, Stac3, Clpx, Tmem135, Cyb5a,
Ncln, Tpt1, Ugp2, Vdac3, LOC685548, Gadd45a, Dcxr, Ugt2b15, Azgp1, Cyp3a18, Creld2, Pigr, Cth, Cd74, Cyp2c6, Manf, C3, Pdlim1, Urod, Lypla2, Crot, Rmc1, Dgat2, Hspa5, Notch2,
Rpl23, Insig2, Mgst1, Akr7a3, Copb2, Sult1e1, Nfib, Ppp4r1, Pfdn5, Zfp36l1, Irf2bpl, Prdx4, Acy1, Ephx1, Anxa1, Gabarap, Serpina3m, Eef2, Suclg1, Atp5f1c, Tmcc2, Tmbim6, Sult2a1, Gchfr, Snw1,
Tpd52l2, Mpst, Mat1a, Perp, Ei24, Pemt, Grhpr, Hp, LOC120102456, Macrod1, Tat, C1qbp, Gdi2, Echs1, Wbp1l, Churc1, Gls2, Acss2, Tsku, RGD1561181, Cfl1, Plg, Rnaset2, Ghdc, Popdc2,
Prodh1, Gck, Fh, Cxxc5, Decr1, Fth1, Psme2, Alb, Vamp4, Pck1, Tm4sf4, Acaa2, Atp5po, Vkorc1, Msmo1, Esd, Psme4, Tubb4b, Adipor2, Tln2, Tmem14c, Fam32a, Jun, Avpr1a, UGT1A6,
Rpsa, Prelid1, Fdft1, Cox5a, Acads, Rps11, C2, Itih3, Sdf4, Sigmar1, Ndufa3, Pmvk

Gene set: Salicylic Acid-223 mg/kg in Corn Oil-Rat-Liver-5d
